Gene set: Medroxyprogesterone acetate_C32
Species: Homo sapiens
Database: Harmonizome dataset Tahoe Therapeutics Tahoe 100M Perturbation Atlas
Description: Medroxyprogesterone acetate perturbation in C32 cell line (Tahoe Therapeutics)
Set type: drug perturbation
Association: gene-drug perturbation associations by differential expression of gene following drug perturbation
Measurement: gene expression by RNA-seq

Increased expression (100):
FN1 MDGA2 IGFBP3 ACTG1 ITPR1 PFKFB4 EGR1 LDHA VGF PITPNC1 CD109 PPFIA4 NPAS2 PKM ANKRD12 NLGN1 P4HB BACE2 TNNC1 PLOD1 SLC5A3 BNIP3 PGK1 EEF1G SFTPA2
PRKRIP1 ICAM1 RNF213 APLP2 ENO1 ASPH GBE1 ARFGEF3 ITGA3 ESYT2 BHLHE40 PHLDA1 EEF2 GALNT18 NFE2L1 FLNA FLNB HSPG2 MCL1 RNASE12 GANAB ZMIZ1 EFR3B RCAN1 PI15
LOC112694756 TM4SF1 PTTG1IP PCLO ST3GAL1 CDH19 KLF10 SLC2A13 TMEM255B YWHAG PHC2 STRIP2 ITGB8 CYGB CRYBG3 POM121C TEAD1 NFKBIZ TRRAP SPRED2 NOTCH2 HMGA1 USP34 CDK16 RHOBTB3
RNF19A DDB2 NPC1 PTPN12 HIVEP2 CTSB TNFRSF19 TRIM9 KIRREL1 NRP2 ACTN1 SETBP1 MRPS6 SLK GAPDH AGAP1 IRF2BP2 OSMR WNK1 PDIA3 KHDRBS3 MTHFD1L PFKL JAK1 PLXNB2

Decreased expression (100):
- HSPA5 (heat shock protein family A (Hsp70) member 5)
- VIM (vimentin)
- TMSB10 (thymosin beta 10)
- FMN1 (formin 1)
- NUCKS1 (nuclear casein kinase and cyclin dependent kinase substrate 1)
- INSIG1 (insulin induced gene 1)
- SCD (stearoyl-CoA desaturase)
- HMCN1 (hemicentin 1)
- PTMA (prothymosin alpha)
- KMT2E (lysine methyltransferase 2E (inactive))
- IGFBP5 (insulin like growth factor binding protein 5)
- ARL6IP1 (ARL6 interacting reticulophagy regulator 1)
- HSP90AB1 (heat shock protein 90 alpha family class B member 1)
- SERPINE2 (serpin family E member 2)
- MKLN1 (muskelin 1)
- DCT (dopachrome tautomerase)
- ZBTB20 (zinc finger and BTB domain containing 20)
- CALU (calumenin)
- NAV3 (neuron navigator 3)
- HSP90B1 (heat shock protein 90 beta family member 1)
- AHNAK (AHNAK nucleoprotein)
- PXMP2 (peroxisomal membrane protein 2)
- PDIA4 (protein disulfide isomerase family A member 4)
- UBR5 (ubiquitin protein ligase E3 component n-recognin 5)
- RNF145 (ring finger protein 145)
- TAX1BP1 (Tax1 binding protein 1)
- FRMD5 (FERM domain containing 5)
- RBMS3 (RNA binding motif single stranded interacting protein 3)
- LINGO2 (leucine rich repeat and Ig domain containing 2)
- PHF21A (PHD finger protein 21A)
- PAN3 (poly(A) specific ribonuclease subunit PAN3)
- IFRD1 (interferon related developmental regulator 1)
- IER3 (immediate early response 3)
- YBX1 (Y-box binding protein 1)
- GNAS (GNAS complex locus)
- S100A6 (S100 calcium binding protein A6)
- SRPK2 (SRSF protein kinase 2)
- CDC73 (cell division cycle 73)
- MACROD2 (mono-ADP ribosylhydrolase 2)
- NHSL1 (NHS like 1)
- ACSL3 (acyl-CoA synthetase long chain family member 3)
- HIF1A (hypoxia inducible factor 1 subunit alpha)
- RBPJ (recombination signal binding protein for immunoglobulin kappa J region)
- EHBP1 (EH domain binding protein 1)
- CANX (calnexin)
- SOX5 (SRY-box transcription factor 5)
- IFI16 (interferon gamma inducible protein 16)
- IMMP2L (inner mitochondrial membrane peptidase subunit 2)
- PAFAH1B1 (platelet activating factor acetylhydrolase 1b regulatory subunit 1)
- WDR45B (WD repeat domain 45B)
- BBX (BBX high mobility group box domain containing)
- CUX1 (cut like homeobox 1)
- TFG (trafficking from ER to golgi regulator)
- HELZ (helicase with zinc finger)
- CALM1 (calmodulin 1)
- SREBF2 (sterol regulatory element binding transcription factor 2)
- KMT2C (lysine methyltransferase 2C)
- CTNNA1 (catenin alpha 1)
- YWHAZ (tyrosine 3-monooxygenase/tryptophan 5-monooxygenase activation protein zeta)
- PJA2 (praja ring finger ubiquitin ligase 2)
- PABPC1 (poly(A) binding protein cytoplasmic 1)
- FTL (ferritin light chain)
- AKAP6 (A-kinase anchoring protein 6)
- LSAMP (limbic system associated membrane protein)
- NRCAM (neuronal cell adhesion molecule)
- SLC25A36 (solute carrier family 25 member 36)
- GNAQ (G protein subunit alpha q)
- CENPF (centromere protein F)
- INPP4B (inositol polyphosphate-4-phosphatase type II B)
- LRAT (lecithin retinol acyltransferase)
- RNF24 (ring finger protein 24)
- NPR2 (natriuretic peptide receptor 2)
- AP3B1 (adaptor related protein complex 3 subunit beta 1)
- RFX7 (regulatory factor X7)
- EPS8 (EGFR pathway substrate 8, signaling adaptor)
- ZC3H11A (zinc finger CCCH-type containing 11A)
- GULP1 (GULP PTB domain containing engulfment adaptor 1)
- BNC2 (basonuclin zinc finger protein 2)
- UBE2H (ubiquitin conjugating enzyme E2 H)
- RPL37A (ribosomal protein L37a)
- NPM1 (nucleophosmin 1)
- S100A9 (S100 calcium binding protein A9)
- JAZF1 (JAZF zinc finger 1)
- S100A10 (S100 calcium binding protein A10)
- MDM2 (MDM2 proto-oncogene)
- TOP1 (DNA topoisomerase I)
- ANKRD11 (ankyrin repeat domain 11)
- KDM5B (lysine demethylase 5B)
- SNX14 (sorting nexin 14)
- CHCHD3 (coiled-coil-helix-coiled-coil-helix domain containing 3)
- TBL1XR1 (TBL1X/Y related 1)
- NEK7 (NIMA related kinase 7)
- ANKIB1 (ankyrin repeat and IBR domain containing 1)
- IL1RAPL1 (interleukin 1 receptor accessory protein like 1)
- CALM2 (calmodulin 2)
- OGA (O-GlcNAcase)
- NPEPPS (aminopeptidase puromycin sensitive)
- RHEB (Ras homolog, mTORC1 binding)
- AFF4 (ALF transcription elongation factor 4)
- ATP2B1 (ATPase plasma membrane Ca2+ transporting 1)
